Organism: Homo sapiens
Source: Harmonizome dataset NIBR DRUG-seq U2OS MoA Box Gene Expression Profiles
Set type: drug perturbation
Association: gene-drug perturbation associations by differential expression of gene following drug perturbation
Measurement: gene expression by RNA-seq

Increased expression (56):
MYL6 RPLP1 TRAP1 RPL35 RPS16 ANXA2 TUBB4B BLVRB ROMO1 RPLP0 SNRPD2 TIMM8B FAU ELOB RPS28 CDC20 RPL19 UBA52 RPL11 RPS17 PSMC5 ATP5MF COX6A1 UBC ARF1
PSMA7 RPS13 S100A6 RSL24D1 TUBA1B MGST3 GSTO1 RPS11 RPL23 PSMB3 RPS26 COPS6 RPL30 VIM UQCRQ NDUFB11 TRMT112 HSPE1 RNASE1 BOLA2B PSMB1 TXNDC17 ATP5PO NDUFB9 UPP1
S100A11 ECI1 LDHB TUBA1C RPL36 PSMB7

Decreased expression (13):
- EEF2 (eukaryotic translation elongation factor 2)
- GRN (granulin precursor)
- SERPINH1 (serpin family H member 1)
- CALB2 (calbindin 2)
- PHGDH (phosphoglycerate dehydrogenase)
- FLNA (filamin A)
- LGALS3BP (galectin 3 binding protein)
- TMED9 (transmembrane p24 trafficking protein 9)
- P4HB (prolyl 4-hydroxylase subunit beta)
- COL1A1 (collagen type I alpha 1 chain)
- FASN (fatty acid synthase)
- HNRNPAB (heterogeneous nuclear ribonucleoprotein A/B)
- CDK5RAP1 (CDK5RAP1 mitochondrial tRNA methylthiotransferase)

Gene list: BD-78-MJ16_1uM
Dose=1uM, Adenosine Phosphate, AMPK activator;nucleotide targeting PRKAG1, FBP2, PRKAG2, PRKAG3 (Novartis, 6083)
Link: https://pubchem.ncbi.nlm.nih.gov/compound/6083
